Silenced gene: DHRS7B
Species: Homo sapiens
Database: CM4AI KOLF21J CRISPRi Gene Perturbation Atlas, Harmonizome

Up-regulated genes (223):
ZNF646, TDRP, CATSPERH, SPRY4, AKR7A3, SIL1, GDF9, OVOL1, AMBP, LHX4, SOS2, GNG10, MESD, GC, PKN2, MYO1G, NSG2, IL11RA, SVOP, MSMP, TTPAL, CIMAP1D, PDE10A, FAM177B, TREML1,
NMUR1, DCLK2, SNX5, RAD51AP2, TRIM72, CRYGC, NOTCH2NLB, TAOK3, FBXL6, TENM2, PATE2, SNTN, SULT2A1, GJB4, POLR1D, RPS8, RNF213, SPHK1, VTCN1, RPS29, SPATA31A1, CDHR5, HAS1, OTOP2, PF4,
TYW3, MAP2, MFSD12, CC2D1A, ZNF222, FOXS1, TMPRSS3, SPDEF, SLC25A34, CYP2U1, ARF4, GFRAL, SIGLEC1, POU3F3, NUTM2F, SMOC1, ADH1A, SMIM22, KCNV1, TRPM1, CD38, LGALS3BP, DBR1, ADAM29, TAF9B,
PLEK2, AMELX, DNAJC22, CHST5, AMPD2, FABP1, SIRPB2, PLTP, EPHA5, PKP1, MTARC2, WDR87, BEST3, RNF225, SPACA1, KCNK7, GOLGA8K, HGD, ANKRD20A1, ZNF606, MS4A10, TPTE2, AGR3, LPO, CTXND1,
KCNRG, GALNT15, ZNF835, ATR, PNLDC1, ABCC9, RAPSN, CYP3A43, TSPYL6, OR11H4, GPR26, RPL13A, HORMAD2, GDA, DNAH7, CEACAM21, PECAM1, GYPE, OTP, TRAFD1, CDH17, TBXA2R, ADAD2, DUXB, GLI3,
TPPP3, PF4V1, TBC1D28, WBP1, LHX9, EFCAB3, AK3, PPP1R27, LOC107986837, NAGS, MTSS1, SIRPB1, TAS2R3, NPTN, MESP1, C13orf42, HEATR9, OTUD6A, IGFBP7, CD53, HTR6, DDX53, MRAP, ZFPL1, MAB21L3,
F3, GJA3, PSAT1, SMARCC1, FBXO9, C17orf114, CABP4, CD300LF, ZNF763, ZC2HC1B, VN1R1, IL33, CLDN34, CHRDL1, DLX3, CD52, GFI1, VSX2, KASH5, VAX2, LCN8, MYLK2, TALDO1, ASGR2, MARCOL,
EZR, SLC9C2, VSIR, CYP4F12, SPATS1, CHUK, KCNA7, MGAM2, CBR3, URGCP, METTL27, VOPP1, AQP1, KCNAB3, CIT, LBP, AGO4, CHRNA6, GNG14, DNAAF1, EPB41L4B, APEX2, CEP120, H3C13, TMPRSS11A,
ACY3, INHBC, PIK3R6, MS4A13, RAX2, PLEKHB2, PPBP, TPTE, POF1B, LOC124903372, SPATA25, RGS8, HHEX, DMRT1, ATG4A, RPL6, OR2AG1, HSPB7, CASP5, ABI3, PPP6R2, CD79A, SLITRK6
